Organism: Homo sapiens
Source: Harmonizome dataset NIBR DRUG-seq U2OS MoA Box Gene Expression Profiles
Set type: drug perturbation
Association: gene-drug perturbation associations by differential expression of gene following drug perturbation
Measurement: gene expression by RNA-seq

Increased expression (19):
- RPL18A (ribosomal protein L18a)
- RPS18 (ribosomal protein S18)
- RPS14 (ribosomal protein S14)
- GNG5 (G protein subunit gamma 5)
- RPS16 (ribosomal protein S16)
- MYL2 (myosin light chain 2)
- ATP5MC2 (ATP synthase membrane subunit c locus 2)
- ZNF90 (zinc finger protein 90)
- LGALS1 (galectin 1)
- UQCR10 (ubiquinol-cytochrome c reductase, complex III subunit X)
- COX8A (cytochrome c oxidase subunit 8A)
- URGCP-MRPS24 (URGCP-MRPS24 readthrough)
- TG (thyroglobulin)
- RPS27 (ribosomal protein S27)
- SNRPD2 (small nuclear ribonucleoprotein D2 polypeptide)
- RPS15 (ribosomal protein S15)
- UQCRC2 (ubiquinol-cytochrome c reductase core protein 2)
- TMEM147 (transmembrane protein 147)
- S100A9 (S100 calcium binding protein A9)

Decreased expression (10):
- HP1BP3 (heterochromatin protein 1 binding protein 3)
- DPH7 (diphthamide biosynthesis 7)
- CALM2 (calmodulin 2)
- PSMA1 (proteasome 20S subunit alpha 1)
- ACTG1 (actin gamma 1)
- FGFR4 (fibroblast growth factor receptor 4)
- GNAZ (G protein subunit alpha z)
- PERP (p53 apoptosis effector related to PMP22)
- DNAJB6 (DnaJ heat shock protein family (Hsp40) member B6)
- XAGE1A (X antigen family member 1A)

Gene list: AD-31-GO06_0.1uM
Dose=0.1uM, 7-chloro-3-[3-(dimethylamino)propyl]-2-sulfanylidene-1H-quinazolin-4-one (Novartis, 57331603)
Link: https://pubchem.ncbi.nlm.nih.gov/compound/57331603
